# PRKCI knockdown 96h HA1E

Organism: Homo sapiens
Source: Enrichr library L1000 Kinase and GPCR Perturbations
Set type: genes differentially expressed after knockdown, knockout, mutation or overexpression of the named gene
Resource: https://clue.io/

Up-regulated or higher (300):
ABCC9, ABHD8, ACHE, ACOXL, ADGRB3, ADRA1A, AKAP5, AKAP6, ANKMY1, ANKRD26, ANKS1B, AP4E1, APC, APC2, APOF, APPBP2, ARIH1, AVP, AVPR1A, BBS9, BCL2L10, BCO1, BMP8B, C2CD2L, CA5B,
CACNA1B, CACNA1C, CACNA1G, CACNB2, CADM4, CARD14, CCDC82, CCDC93, CCT8L2, CDADC1, CDK5R1, CDKL5, CEACAM6, CHRNA10, CHRNA4, CHRNB4, CLPX, COL19A1, CR1, CRX, CRYGC, CSPP1, CSTA, CT62, CYP2R1,
CYP2U1, DCAF13, DLGAP2, DMC1, DMPK, DNAAF8, DNAJC28, DOP1A, DPY19L1P1, ELAC1, ELOC, ENOX2, EPCIP, EVI5, EXTL1, FAM13C, FBXO22, FBXO4, FBXW10B, FETUB, FFAR3, FLJ11292, FLJ20712, FLJ21369, FSCN2,
GAB1, GHSR, GLP1R, GOLGB1, GPR25, GPR45, GPR75, GRIA1, GRIA3, GRIK1, GRIN1, GRIP1, GRM5, GSC2, GUCY1A2, GUCY2F, H2BC11, H2BC3, H4C1, H4C13, H4C2, H4C4, H4C7, HAND2, HCN2,
HEXA-AS1, HGC6.3, HOXD12, HPCAL4, HRH2, HS3ST3B1, HTR1A, HYAL4, IFNA6, IGH, IL5RA, IMPG1, INPP1, IQSEC2, IQSEC3, JMJD6, KCNC2, KCNH4, KCNJ4, KHDC4, KIAA0319, KIF24, KLF17P1, KRT19P2, KRT36,
LAMB4, LCAT, LCMT2, LFNG, LIG4, LINC00588, LINC01565, LINC02249, LOC100130741, LOC100131510, LOC220077, LOC399904, LOC400084, LOC646934, LOC647070, LPA, LPAL2, LPAR4, LRP12, MAGEB3, MAGEL2, MAML3, MAPK4, MAPK8IP2, MAST2,
MCF2, MDM2, MEGF8, MGC13053, MGC2752, MINDY2, MLL4, MMP1, MTNR1B, MYEF2, MYH13, MYH15, MYO7B, MZF1, NBR2, NDUFAF5, NDUFAF7, NEU2, NEURL1, NFKB2, NHLH2, NLGN3, NOP14-AS1, NPAS1, NPHP1,
NPY4R, NR1I2, NR2E3, NR5A1, NRDE2, NTN3, OMG, OR1F2P, OR2J2, OR3A2, OR3A3, OR7C1, OR7E19P, OSBPL2, PAX4, PCDHA10, PCDHA5, PCDHGA11, PCYT1B, PDCD1, PDX1, PHF14, PILRA, PLCH1, PLCH2,
PLEKHH3, POU2F2, PPIA, PPME1, PPP2R3B, PPP4R4, PRDM8, PRDM9, PRKCG, PRMT8, PSKH1, PTAFR, PVT1, RAB40A, RAB9BP1, RAD21L1, RAD51B, RAP1GAP, RAPSN, RARS2, RASAL2, REEP2, RFPL1, RFX1, RFXAP,
RGP1, RGS7, RIF1, RIMS2, RLBP1, RPGRIP1L, RPL7, RPS6KB1, S1PR2, SAA3P, SCAND2P, SCRN3, SETX, SIGLEC8, SIGLEC9, SIK2, SLC12A4, SLC5A4, SLC6A11, SLC9A8, SLITRK2, SMIM2, SOX30, SPATA1, SPEF1,
SPIN2A, SRF, SSTR5, STRN, SYT12, SYT5, TAS2R13, TAS2R9, TBC1D31, TBX1, TCL6, TECTA, TEX12, THAP9, THRA, TJAP1, TLL2, TMEM156, TNNT2, TRBC2, TRBV10-2, TREX2, TTC12, TTTY2, TULP1,
UBE3A, ULBP1, URB1, VAPB, VENTXP1, VPS9D1, VSX1, WIF1, XYLB, ZFTRAF1, ZNF222, ZNF224, ZNF225, ZNF227, ZNF234, ZNF355P, ZNF45, ZNF549, ZNF551, ZNF556, ZNF614, ZNF79, ZNF8, ZNF80, ZXDB

Down-regulated or lower (300):
ABCD1 ABCF2 ABI2 ABL2 ACKR2 ACRV1 ACVR1B ADAM20 ADAM5 ADAMTSL4 ADRB1 AGPAT1 ALLC ALOX12P2 ANAPC1 ANP32E ARNT ARR3 ART1 ASMT ATG10 ATP6V0A2 AUNIP AURKA AXL
B4GALNT1 BABAM2 BCL9 BCORL1 BLMH BMP3 BPY2 BTG4 CACNG2 CACNG4 CACTIN CASC3 CASP2 CATSPERG CBLB CCDC87 CCKAR CCN1 CCNA2 CCR4 CDC23 CENPO CEP250 CEP85 CETN1
CFAP70 CHERP CINP CLDN17 CLN3 CLSPN CNGB1 CNGB3 COL6A1 COX10 CRYGA CTNNA1 DENND6B DGCR11 DKFZP434A062 DNAJC11 DNM2 DOCK5 DOK2 DPH2 DROSHA DRP2 DSCR4 DTNB DUS2
E2F4 EDA EFCAB11 EMC1 ERBB3 ERICH1 EYA3 FASTK FBXO21 FGD1 FGF16 FOXE3 FOXN1 FRMD1 FRMD8 FSHR FSTL1 FSTL3 FSTL4 GABRR2 GAGE1 GALR3 GCNT4 GEMIN4 GEMIN8
GFRA4 GGA3 GJA5 GJB4 GLYR1 GNG13 GNRH2 GPR15 GRAP2 GRIK3 GRPR GTF2A2 GTF3C2 GTSE1 GUCA1B HBE1 HCFC1 HDAC3 HDAC6 HEYL HFE HGH1 HHLA1 HMG20B HMOX2
HNRNPUL2 HOXB8 HOXB9 HOXC11 HOXC5 HSPA8 HTR1D HTR3B IHH IKBKG IL17RC IL1RAPL2 INTS1 JAK2 JPT2 KARS1 KCNAB2 KCNMB2 KHDRBS1 KIAA0509 KIR2DL1 KIR2DL3 KIR2DS3 KLF15 KLHL22
KRT32 KRT38 KRT75 KRTAP2-4 KRTAP5-8 KRTAP5-9 KSR1 LIMD1 LIMK1 LINC00652 LINC01558 LOC100128640 LOC100129648 LOC100287483 LOC51145 LOC79015 LOXL3 LRRC75B LUZP4 MADCAM1 MAPK1IP1L MAPK8 MC5R MECOM MECR
MIIP MTMR8 MVK MYO9B NAA11 NAA80 NAGA NCAPH NCKIPSD NDUFB3 NFIL3 NHEJ1 NPAP1 NPRL3 NR6A1 NRBP1 NXPH3 NXPH4 OR10H3 OR10J1 OR2S2 OR52A1 OR5I1 OR6A2 OR7A17
OR7C2 P2RX6 PADI1 PCBD1 PDAP1 PDE6A PDIA4 PDS5A PFAS PHF8 PIN1 PKD2L1 PKMYT1 PLAC4 PLCB2 PNPLA2 POLDIP3 POLG POTEKP PPIL2 PRAMEF11 PREX2 PRKCE PRKN PRSS23
PRY PSMB1 PTMS PWP1 PYGL RAB3IL1 RALB RASSF7 RBMY2FP REEP5 RHAG RND3 RORC RPS12 RPS14 RPS15A RPS3A RRP7A RTEL1 RUNX2 SCGB1D1 SEMA6C SGCB SIPA1 SIRT6
SLC16A3 SLC22A11 SLC22A14 SLC25A30 SLC28A2 SLC66A1 SLC66A3 SLC6A5 SMAD9 SMARCD1 SMO SMYD5 SNX29 SPART SPRYD7 SPTLC2 SRCAP SSR2 STX10 SYDE1 SZRD1 TAAR3P TAAR5 TAFAZZIN TAGLN
TAS2R4 TBL2 TBXT TEX41 TFAP4 THOC5 TMCO1 TNK1 TRIM17 TSPY1 TULP2 UBE2D4 UBE2NL UBTF VIPAS39 WDR55 XKR8 YY2 ZIC4 ZKSCAN3 ZNF197 ZNF282 ZNF287 ZNF335 ZNF710
